Organism: Homo sapiens
Source: Enrichr library RNAseq Automatic GEO Signatures Human
Set type: genes differentially expressed between conditions of a GEO RNA-seq study

Up-regulated or higher (250):
SLC16A9, TAF4B, IER3, PPP1R15A, TNFSF18, LIF, CYP24A1, C11orf68, SMAD3, OAS3, MEAK7, TPRA1, NFKBIA, TJP1, KLF4, FAM167A, ASNS, IKZF3, NFKBIE, IL4R, GFPT2, KLHL5, ITGB8, TRIM25, MB21D2,
IL32, CSF1, USP43, DTX3L, CCDC9B, MYBL1, MYC, APOBEC3B, DKK1, NFE2L3, SLC38A2, DDR1, SAV1, CASP7, B2M, SLC25A37, PPP1R15B, MAPK6, IRF1, CDV3, SGMS1, EHF, NINJ1, HMGCS1, REL,
NRIP1, USP12, CXCL3, PARP8, EEF1A1, CD83, DDX21, CD59, THBS1, FOSL2, STX11, ZBTB21, HMGA2, CXCL8, SQSTM1, IFNAR1, SERPINB9, TNIP1, BCL3, EGFR, IFNGR2, BIRC3, SERPINB8, CFLAR, AZIN1,
CHD4, GCH1, ATF3, RFX5, B4GALT5, HIVEP1, UGCG, CCL20, KDM6B, PDGFB, CNOT12, NOCT, ETS1, ELK3, PIM3, ERRFI1, NFKBIZ, IL6ST, RP11-777B9.5, TNFRSF9, PPTC7, PATL1, VCL, SERTAD2, NRAS,
GPR37L1, ZFP36L1, ADGRG6, N4BP3, TNFRSF10B, ZNFX1, ZC3H12C, JAG1, PLK3, TNFAIP2, RAB3IP, PLAU, NUP153, ZBTB38, OPTN, VEZT, ZFP36, BCAR3, TXNRD1, ECE1, ITSN2, EREG, GADD45A, ATF4, TNFAIP3,
SOCS2, KLF10, MAP3K8, MBNL2, DRAM1, CYLD, NAB1, MMD, SAT1, ELF3, PARD6B, OTUD4, LDLR, RELB, HIVEP2, TRIML2, AKAP12, DUSP5, CCN1, PANX1, ZNF697, IFNGR1, F3, GJC1, PHLDB2,
FOSL1, WWC1, TNFAIP1, ZNF217, CREB3, ALCAM, BIRC2, NAV3, SMURF2, RIGI, NEDD4L, JUNB, AREG, MIDEAS, NFKB1, TANK, PLK2, PDP1, NFKB2, SBNO2, ABTB2, MALT1, EDN1, TAPBP, SAMD4A,
JUN, NUAK2, TMEM265, HMGXB4, RHOB, UPP1, LAMB3, LAMC2, GADD45B, GPRC5A, VXN, IFRD1, SDC4, CXCL1, CAV1, HELB, LACC1, CXCL2, KLF6, MSANTD3, IRAK2, STEAP1, KCTD11, IFIH1, TGFA,
PMAIP1, SGPP2, PITPNB, PISD, PPARD, ELL2, TRIM47, DUSP8, ANKRD33B, BAZ1A, BTG2, ICAM1, PLAUR, ZC3H12A, RAET1L, IKBKE, BACH1, OCLN, TIFA, BHLHE40, SLC52A3, TAP1, SLC12A7, SIX4, CHST15,
SDCBP, BIK, S100A3, SERPINE1, BBC3, RAPH1, IRF2, TICAM1, MAFF, EFNA1, MAP2K3, TRIM16, TGIF2, NFE2L2, SEMA4B, CDC42EP2, ARHGAP31, STC2, ZBED2, FGD6, LRATD2, KRTAP2-3, EHD1, TRAF3, VEZF1

Down-regulated or lower (250):
ABHD6, AC005943.2, AC010970.2, AC027682.1, AC145212.1, ADAM19, ADM, ARC, ARHGAP35, ARID3A, ARID5B, ARL4C, ARL4D, ARMC7, ATOSB, AXIN2, BAG3, BCORL1, BDNF, BMP4, CALHM2, CBX2, CBX4, CBX8, CCNF,
CDC42EP4, CDIP1, CDR2L, CEP170B, CH17-431G21.1, CIC, CORO1B, CPOX, CPTP, CTB-50L17.10, CXXC5, CYSRT1, DBP, DDIT4L, DENND5B, DGCR2, DHRS13, DHRS3, DOLPP1, DUSP4, DUSP6, EEIG2, EHD2, EPHB4, EPN3,
ESRP2, EVPL, FAM117A, FAM171A2, FAM217B, FBXL16, FBXO2, FBXW5, FGF9, FOS, FOXC1, FZD7, GADD45GIP1, GAS2L1, GATA2, GCOM1, GDF15, GIT1, GPR161, GRIN2B, GSE1, H1-0, H2AX, HES1, HES6,
HEXIM1, HEXIM2, HMG20B, HOXA10, HOXA9, HOXB8, HPCAL1, HSPA1B, ID1, ID2, IDH1, IER5L, IGF2, IL17RD, IQCE, IRF2BP1, IRS1, ISY1-RAB43, ITGA3, ITGB4, ITPKB, JAG2, KANK2, KBTBD7, KCNN4,
KIAA0513, KITLG, KLF13, KLF16, KLF2, LFNG, LGR4, LINGO1, LMNA, LPAR5, LRFN1, LSS, LTBP3, LZTS1, LZTS2, MAP1S, MAP3K3, MAPK7, MEPCE, MIDN, MISP, MKNK2, MLLT1, MLPH, MMP15,
MPV17L2, MROH6, MSX1, MTMR4, MYO18A, NAB2, NACC1, NACC2, NDRG1, NEURL1B, NFATC3, NHERF1, NHERF2, NIBAN2, NPIPB5, NR2F1, NR2F2, NR2F6, NTSR1, NXN, OAZ1, PCDHAC2, PCSK9, PCYT2, PDE4DIP,
PEDS1, PGP, PGPEP1, PIP4K2B, PLEKHO2, PPL, PPP1R9B, PRAG1, PRDM5, PRRT1, PRXL2B, PTCH1, PTMS, RAB3A, RAPGEF5, RCAN3, RGMA, RGS2, RNF43, RPS19BP1, RPUSD1, RSBN1L, RTN4R, RTN4RL2, RXRA,
SACK1D, SACK1H, SAPCD2, SBK1, SCARA3, SCD5, SCNN1A, SCRIB, SDC1, SDF2L1, SERTAD3, SH3PXD2B, SH3RF1, SH3TC2, SIPA1L2, SLC16A3, SLC25A29, SLC25A30, SLC2A1, SLC2A3, SMIM3, SNPH, SNRNP70, SOCS3, SOX12,
SOX4, SOX8, SPATA2L, SPINDOC, SPRY4, SSTR5, STX10, SULT1A4, SUOX, TBX3, TCF7L2, TECPR2, TESK1, THRA, TMEFF1, TNRC18, TNRC6C, TNS4, TOB1, TOR4A, TP73, TPRN, TRERF1, TUBB3, TUBB4A,
UBTD1, UQCRFS1P1, VANGL1, VASN, VSIR, VWA1, WDR81, WFS1, WNT16, XYLT2, ZBTB40, ZBTB45P1, ZBTB7A, ZCCHC14, ZCCHC2, ZIC2, ZMIZ1, ZNF318, ZNF395, ZNF488, ZNF503, ZNF579, ZNF618, ZNF768, ZNF787

Gene set: Cdk8 19 Senexin Tnf-Alpha GSE101628 2
Study: GSE101628
